Set: GS-9620
Species: Homo sapiens
Database: Harmonizome dataset DeepCoverMOA Drug Mechanisms of Action
Link: https://pubchem.ncbi.nlm.nih.gov/compound/46241268
Set type: drug perturbation
Association: gene-small molecule associations by differential expression of gene following small molecule perturbation
Measurement: protein expression by mass spectrometry

High expression (98):
ZNF431, ZKSCAN2, RGN, ANKRD24, TLE5, SAXO6, H3C1, TSPAN3, PIM1, RPS23, RPL3L, H2AZ1, NME2, TNNC2, DOHH, RPL13A, CHMP3, MYL3, PPTC7, ENO1, H1-4, PPP1R14C, RPL34, ZNF319, H2AC18,
MICOS10, H4C1, ZFHX2, RPL12, RETREG2, RPS20, TMC5, MT1X, RPL27, LDHA, STX1A, DCLK2, MRPL57, PARD6A, RPL26L1, ESPN, TACSTD2, USH2A, ELOB, ATP6V0A1, DHFR, PRDX1, RPL23, TIMM10B, HINFP,
WDR5B, DMAC2L, POLR3H, LRFN4, SET, H1-2, EEF1A1P5, EEF1A1, GLO1, GAPDHS, WASF3, VCPKMT, RPL37, STEAP2, COMMD6, LAMA3, HSBP1, CIAO2B, TRIR, CD63, LACC1, RPS16, CHCHD4, RPS9, P4HB,
ARFGEF3, RNF145, ATP7B, CHST3, SCAND3, CHRD, H2AC25, BBS4, MID1IP1, YAE1, ACTG1, SLC26A2, CDC42, HSPA8, PEA15, ABHD2, SLF2, ST13, RPS15, GABPB2, DPYD, PLEKHG1, H2BC18

Low expression (99):
SBSN, KCNK5, AZGP1, SYNPO, GREB1, SH3TC2, ASAH1, CAVIN2, KIAA0825, MXRA7, CCAR2, ZNF428, NCKAP1L, ZNF526, NAAA, ZNF449, BIRC5, F2RL1, COPS4, METTL22, PAH, CREBZF, TMTC2, ZXDB, BTBD3,
ACTB, KIAA1210, PEX14, CCDC90B, MARCKS, TRAPPC6A, GEMIN2, BCL2L12, EPB41L1, FIZ1, PPT1, B3GNT2, MAP2K5, HMGN4, PES1, LYST, LYRM1, CYP24A1, HGFAC, THBS1, KIF21B, RIMOC1, PGRMC1, CAPRIN2, MIS12,
CBARP, OTULINL, PDE2A, CRIP1, CWC15, JAK3, ZNF337, CHCHD1, SUPT7L, NPEPL1, KIAA1143, SRD5A3, MYDGF, TLL2, HES1, CDK2AP1, ATXN7L3, CCNDBP1, ANXA6, CYP1A1, GEMIN7, ENSA, MTX2, NRXN3, PAK1IP1,
BLOC1S3, DCAF16, MSANTD4, DNLZ, COPS8, PTMA, ZDBF2, UFC1, INHBA, CCDC57, PLEKHG5, RAPGEF5, SLC66A2, MRPL30, LLPH, FLNA, BBS10, NOVA1, GNL3, NFE2L2, PUSL1, SGMS1, NOP16, EREG
